# CPC002 PC3 24H-arvanil-10.0

Organism: Homo sapiens
Source: Enrichr library LINCS L1000 Chem Pert
Set type: genes differentially expressed after treatment with a drug or compound
Resource: https://clue.io/

Up-regulated or higher (42):
ADCY2, ADH5, AKAP13, ALDOB, AMZ2, ANO3, APBB2, ASRGL1, B3GALT1, BNC2, C11ORF48, C5, CACFD1, CCL17, CDH15, CDH3, CDHR1, CEP164, CEP97, CHD3, CMAS, CRY2, DTL, DYNC1LI1, EDEM3,
ERGIC3, ERLIN1, GAPDH, GPR22, HEMK1, HNRNPH2, IGHM, KRT12, MYLK, PKP3, PPP1R17, PRR5, PTK2B, SLC35F6, SMC1A, SNHG20, ST6GALNAC2

Down-regulated or lower (16):
- ACTL8 (actin like 8)
- BCAR3 (BCAR3 adaptor protein, NSP family member)
- BLOC1S1 (biogenesis of lysosomal organelles complex 1 subunit 1)
- CEP85 (centrosomal protein 85)
- IFT81 (intraflagellar transport 81)
- IRS4 (insulin receptor substrate 4)
- KIAA0509
- KIFBP (kinesin family binding protein)
- NOX1 (NADPH oxidase 1)
- PHC1 (polyhomeotic homolog 1)
- TOR1AIP1 (torsin 1A interacting protein 1)
- ZNF787 (zinc finger protein 787)
- ZNF79 (zinc finger protein 79)
- ZNHIT3 (zinc finger HIT-type containing 3)
- ZNHIT6 (zinc finger HIT-type containing 6)
- ZWILCH (zwilch kinetochore protein)
